Organism: Homo sapiens
Source: Enrichr library LINCS L1000 Chem Pert
Set type: genes differentially expressed after treatment with a drug or compound
Resource: https://clue.io/

Up-regulated or higher (35):
- XK (X-linked Kx blood group antigen, Kell and VPS13A binding protein)
- IL1R1 (interleukin 1 receptor type 1)
- GRK6 (G protein-coupled receptor kinase 6)
- WWC2 (WW and C2 domain containing 2)
- FERMT2 (FERM domain containing kindlin 2)
- ZNF329 (zinc finger protein 329)
- PKP3 (plakophilin 3)
- ATN1 (atrophin 1)
- COMMD8 (COMM domain containing 8)
- DTNA (dystrobrevin alpha)
- CEBPZ (CCAAT enhancer binding protein zeta)
- MOG (myelin oligodendrocyte glycoprotein)
- ARSD (arylsulfatase D)
- LETM1 (leucine zipper and EF-hand containing transmembrane protein 1)
- H2BC8 (H2B clustered histone 8)
- RACGAP1 (Rac GTPase activating protein 1)
- ORC1 (origin recognition complex subunit 1)
- DPM3 (dolichyl-phosphate mannosyltransferase subunit 3, regulatory)
- NABP1 (nucleic acid binding protein 1)
- PPP2R5D (protein phosphatase 2 regulatory subunit B'delta)
- PIN1 (peptidylprolyl cis/trans isomerase, NIMA-interacting 1)
- DLGAP1 (DLG associated protein 1)
- JPT2 (Jupiter microtubule associated homolog 2)
- HAVCR1 (hepatitis A virus cellular receptor 1)
- ABCE1 (ATP binding cassette subfamily E member 1)
- TMCO1 (transmembrane and coiled-coil domains 1)
- ITPR1 (inositol 1,4,5-trisphosphate receptor type 1)
- INPP5B (inositol polyphosphate-5-phosphatase B)
- IQGAP1 (IQ motif containing GTPase activating protein 1)
- NRP2 (neuropilin 2)
- TBX10 (T-box transcription factor 10)
- DPF2 (double PHD fingers 2)
- HESX1 (HESX homeobox 1)
- NFIB (nuclear factor I B)
- IL16 (interleukin 16)

Down-regulated or lower (13):
TOR1A CLTA ARID1A DNAJC9 ABHD2 CLPP CUL9 ADCY2 DPYD DCAF6 SPAG7 CDK2 ASGR2

Gene list: CPC020 MCF7 24H-diflunisal-10.0
